Organism: Homo sapiens
Source: CM4AI KOLF21J CRISPRi Gene Perturbation Atlas, Harmonizome

Up-regulated genes (197):
PAFAH1B3, NDST4, PYROXD2, LRRC15, H2BC3, ADAM18, SUN3, KRT15, TBC1D8, SULT1E1, WFDC11, TMEM217, OSR2, GOLGA6L4, KCNA7, FGFBP2, PROX2, WFDC13, HOPX, SNAP29, CLEC10A, CD300LF, STPG3, GNG5B, TPTE,
CIMAP1B, OR4F17, HNF1A, P2RY6, LACTBL1, COL22A1, CAV3, SLC17A3, CLEC17A, PVRIG, RBBP8NL, HES2, GLYATL1B, TAS1R1, CRYBB2, MYO7B, SLC26A9, PGR, SERPINA10, NOX1, FHL5, DPY30, NPY2R, GPSM2, RSPH10B2,
TNIP3, MAP1B, PATE2, HIC1, GOLGA8N, SLITRK1, BET1, EDARADD, GPT, TNFRSF14, RLBP1, CCDC17, MRO, ASIC3, ERICH4, TMEM71, COL20A1, DHRS7B, SYCP2, DHRS13, PRDM2, ATP8B1, ANKRD62, EDN2, HPGDS,
TMEM207, PDILT, ALMS1, C8orf76, HRCT1, SLC36A3, SLC35G6, SLC25A31, TTC36, MIOS, H3C3, NXPE4, IRAG2, CIMIP2C, ADAT2, IL12RB1, ZNF681, ZFPL1, ACR, HTR3B, RNF133, DAPK2, AMIGO3, C20orf202, EDN3,
OPRL1, SNTN, PCDHA3, SPART, HEPN1, C20orf204, TEX26, IQCF1, DLL4, SIGLECL1, CGB2, ATP2B3, IGFL2, CNGB3, PIN1, USP26, WNT4, KRT20, OR2L2, RLN3, ARHGEF6, ITGB6, FUT5, RSPH4A, ASTN2,
LITAFD, SSTR4, PTAFR, OR2B6, NXPE2, KASH5, WIPI2, PTGS2, ATOH1, UPK1A, BTBD1, ATP1A3, DAO, NSD2, ZAR1, MAB21L1, CD34, SERPINE1, MED24, GSG1L2, TAF9B, KY, USP50, STYK1, MUC15,
SRPK3, ZNF831, FZD6, MSANTD2, WSB2, ADORA3, NPR3, DEFB109B, PSG8, GPR151, UGT2B17, UGT1A3, LEUTX, COL6A5, TIPE2, RBM18, MT1A, GRIA3, FAM240A, LIX1, RTL9, SCAMP5, TLCD4, TMA7B, DCAF8L2,
MEIG1, TMEM86A, SASH3, CELA3A, CCR1, KL, TCAF2, TM4SF5, OR8J1, CCN1, ZNF749, HABP2, ALS2CL, CRYZ, RND3, POU4F1, CLEC1A, GJD2, CCR7, C1QTNF1, DHRS7C, RXFP2

Silenced gene: ZBTB22
